# GSE116299 4 V 1 FOLIC ACID MOUSE

Organism: Mus musculus
Source: Enrichr library RummaGEO DrugPerturbations 2025
Set type: genes differentially expressed after treatment with a drug or compound
Resource: https://rummageo.com/

Down-regulated or lower (7):
Lrrc73, Msh4, Foxm1, Fabp5, Yjefn3, Cnot8, Tdrd9

Study: GSE116299
